Gene set: Metergoline
Species: Homo sapiens
Database: Enrichr library LINCS L1000 Chem Pert Consensus Sigs
Set type: genes differentially expressed after treatment with a drug or compound
Resource: https://maayanlab.cloud/sigcom-lincs/#/Download

Up-regulated or higher (245):
A2M, AACS, ABHD17A, ACACA, ACAT2, ACLY, ACOX2, ACSL3, ADAM22, ADGRL2, ADIPOR2, AKR1B1, AKR1B10, ALDH1A1, ALDOC, ANKRD10, APOC1, ARHGEF3, ARMCX1, ARMCX3, ASB9, ATP1A1, BASP1, BCAS3, BET1,
BEX4, C1RL, C2CD5, C3, C7, CALD1, CAPG, CASD1, CD52, CEMIP, CES1, CFB, CKB, CNN1, CNN3, COCH, COL15A1, CP, CRK, CST3, CTSB, CTSK, CWH43, CYCS, CYP1B1,
CYP51A1, DAB2, DBI, DCN, DDIT4, DES, DHCR24, DHCR7, DHTKD1, DIPK1A, DLD, DNAJB1, DNAJB6, DPYD, DPYSL2, DPYSL3, DUOX2, EBP, ELOVL6, EML4, ENO2, EPS8, ERG28, FADS1, FADS2,
FASN, FBLN1, FDFT1, FDPS, FGG, FHL1, FLNA, FLOT2, FN1, FXYD2, G6PD, GALNT6, GAS1, GNAS, GNE, GPD1L, GPNMB, GSTA1, GSTA4, HERPUD1, HLA-DPA1, HMGCR, HMGCS1, HMOX1, HOXB13,
HPGD, HSD17B12, HSD17B7, ID2, IDH1, IDI1, IKBKE, INSIG1, IPO13, ISL1, ITGB2, KCNN2, KCTD3, KDELR1, KDELR3, KIF11, KLK11, KRT15, L1CAM, LCN2, LDLR, LEFTY1, LGALS1, LGALS2, LGR4,
LGR5, LIMD2, LMOD1, LPIN1, LSS, LTF, LUM, MAFB, MAP2K2, MARCKSL1, MEIS2, MFAP5, MLF2, MMP9, MRPS2, MS4A6A, MSMB, MSMO1, MUC1, MUC5B, MVD, MXRA5, MYH11, MYO1D, NACC2,
NDFIP1, NPC2, NR4A1, NSDHL, NUSAP1, OLFM4, OSMR, PAEP, PANK3, PCP4, PDZK1IP1, PEG10, PGD, PIGR, PIK3C2A, PIP4K2B, PKM, PLA2G2A, PLAT, PLCXD1, PLN, PLTP, PNKP, PPP1CA, PRKAR2B,
PRKCA, PTGIS, PTPRM, PYROXD1, RAP1GAP, RARRES1, ROBO1, SC5D, SCAND1, SCD, SCNN1A, SERPINB4, SERPINF1, SGCE, SGK1, SH3TC1, SHTN1, SLC25A1, SLC2A10, SLC2A6, SLC44A4, SLC47A1, SLC4A4, SLC7A7, SMPDL3A,
SNX7, SORBS1, SOX11, SPARC, SPOCK1, SPP1, SPRY1, SQLE, SREBF1, SREBF2, SULF1, SVIL, SYNE2, TAGLN2, TARBP1, TCEAL9, TCIM, TENM1, TESC, TGFB1, TGFBR2, TGM2, THBS2, TIAM1, TIMP1,
TIMP3, TLE5, TM7SF2, TMC5, TMEM158, TMEM41B, TNC, TNFAIP2, TNFSF10, TOP2A, TPCN1, TPI1, TRAPPC3, TSPAN8, TUBB4B, UCP2, USP9X, WFDC1, WFDC2, YME1L1

Down-regulated or lower (244):
AGPS SLC38A1 P2RX5 SERPING1 KRT14 ZNF239 CXCL14 FRZB CTSZ SAT1 TRH LPL TRAF3IP2 EGR1 LSM5 CAV2 RHOH MT1G SLC2A1 RAD51C SAMSN1 FKBP11 NDUFAF4 EEF1A2 SCGB1D2
TCL1A TAP2 ZNF652 CXCL3 FLT3 NUTF2 LDOC1 GAB2 MYCBP RNASE2 NOLC1 SCGB2A2 PNO1 ZMAT3 FABP4 IFIT1 MT1F CYTIP MT1HL1 ITGB1BP1 ATIC ANGPTL4 MT1M TP53BP2 SPARCL1
IRS1 PPL OASL BLNK PNPO STC2 DAXX KLHL21 AUTS2 ANAPC10 ENPP4 SERPINE1 HSD11B1 E2F3 TMPRSS3 PIGK CLU SNX10 PLAAT3 GPR171 STK17B SDC2 COQ8A SMARCA2 NR3C1
FCGR3B GUCY1A1 PPARG AMDHD2 AMIGO2 SLC39A8 TAP1 MT1H FGF13 CDKN2C TXN AREG TFF3 VWF FNDC3B TMEM14A RSAD2 RCBTB1 RAB29 CAV1 POLR2I PKP4 ARAP2 CD96 WT1
DNAJA3 UXS1 SCUBE2 PDZK1 DMAC2L EFHD1 FKBP14 SEC62 CST7 ADM TNFRSF12A MEF2C RGS16 SCG5 ATG3 GLIPR1 IL7R LRRFIP1 TNNT1 TCP1 TLR2 ELANE ARL4A ECI2 ACKR3
RTP4 BCL11A SORL1 CCR7 PRSS3 ESR1 AIM2 IKZF1 EBNA1BP2 GALC CLC SSBP2 HBB LAMC2 GOLIM4 FGFR2 EPHB2 PODXL ITGA4 NTRK2 NNMT LYRM4 INPP4B APLP1 TWIST1
POLH CCL8 BANK1 GPM6A AZU1 SLPI UTP14A SEZ6L2 TNFAIP6 STARD13 MYBL1 BTN3A3 ZNF586 SMYD2 MCUR1 LRRC17 NGRN HLA-DQA1 CDC20 CXCL2 CAP2 GPR183 SERPINA1 HAT1 GZMB
GPRC5B LAP3 RAB11FIP1 GPM6B RPS6KA2 ALDH5A1 STAP2 CA2 APOBEC3G TPBG IFIT2 THAP11 VTN RRAGD ELOC APBB2 CHSY1 SLC30A1 LY75 WDR43 AQP1 LCP1 RPP40 SNAP25 LYPLA1
HERC5 DDX10 SNAPC1 COL2A1 ADIRF STT3A ELOVL1 MT1X XAF1 CALCOCO2 LAPTM4A PSPC1 PRF1 CXCL11 GBP1 RIOX2 BIRC3 FBXL5 MT1E BARD1 MRPL18 KRT18 PTX3 ARL3 MT2A
DIRAS3 HOXB7 ZNF264 BPGM S100A8 RCAN1 RBM34 ERG ADA CFD MMP19 STK17A PPIG CHN1 HOXB6 PHLDA1 RND3 FOSB FOXD1
